Organism: Homo sapiens
Source: Enrichr library HDSigDB Human 2021
Set type: gene signatures collected for Huntington's disease research
Resource: https://www.hdinhd.org/

Genes (1553):
SPOCK3, FMNL2, JAM2, JDP2, IL6R, GPA33, SPTLC3, OPN3, TNNT3, PAH, ADAP1, EIF4E3, ARL11, MAGEA8, NKD2, MATN4, HLA-DRB4, HLA-DRB1, CTSO, SYNJ2, HPCAL1, IL15, BASP1, MIR196B, SLC25A30,
LRMDA, ZYX, SPTBN1, CD8B, MAGEA9B, UBTD2, MAGEA3, ADAM22, ALPK1, OCM, SASH1, PCDH10, KCNMB4, SIRPA, MX2, C1S, PTPRD, SVIL, CMAHP, KDM4E, ANXA1, TBC1D16, DDO, WDFY4, MACROH2A2,
ARHGAP25, LY86, FCGR1BP, SLC12A8, MAN1A1, UBQLNL, LY96, SMOX, EFHC2, SMYD2, SLC30A2, CTHRC1, FAM107B, GSTM1, BEND4, BST1, CMTM3, ENOX1, G6PC2, TLR2, FOLH1, IL1B, LAMA1, ARMCX4, ARID4B,
NUP188, BACH2, OTOA, RNASE4, PTPRC, CD79B, CCDC13, CRHR2, VPS8, TBC1D19, TRIM62, ECPAS, ROPN1B, GAPT, P3H3, TCEAL1, LILRA4, PNMA2, FERMT1, THAP2, SMO, HLA-DRB3, POPDC2, RAB3D, LPCAT1,
RHPN1, CD8B2, COTL1, TIGAR, LAMC2, STK33, TRIM31, ITM2C, TNFRSF1A, C1QTNF4, CTLA4, KCNJ18, GPX8, DNAJC24, FLI1, SNX10, CSH1, ZKSCAN7, TCEA2, RASAL3, ZBTB12, DSG2, SMPDL3B, DISC1, MYO1B,
SBF1, ANKDD1A, DNAH11, JAM3, EVA1B, KCNAB2, CHRDL1, SMARCA1, PSG6, A1BG, LCK, TMEM169, RUNX1, PLAU, DUSP6, HOXA5, LDOC1, WDR17, HLA-DMB, CYBA, ESAM, ANGPTL6, KCNAB3, PCNX1, CHST14,
MPZL2, LILRB2, THEM5, HEYL, COL8A1, ARHGAP27, ZNF503, RUNX2, EFNA1, ADAMTS1, TRB, PROM1, AEBP1, UST, RTTN, TBC1D10C, FZD8, MMP27, TMEM71, CFP, DCLK2, OLFML1, LST1, MARK4, ZCCHC3,
TRAF5, FRMD4A, DIAPH2, HTR2A, PRR16, MUC2, RPS23, MEST, GAL3ST4, CYTIP, BRME1, TLR1, GUCY1B1, TRHDE, CLDN14, ACE, MYH7B, MB, SEPTIN6, XIRP2, CCDC9B, IKBKE, PLCB1, CHRFAM7A, D2HGDH,
PGR, ZDHHC23, TLR3, KIRREL1, AKT3, STYK1, KLHL32, NKX2-3, TREML4, HOXA7, PRKG1, IFNA1, CT45A3, SLC39A14, FNDC3A, CHERP, ARHGAP44, CYP2C9, NDN, SRSF12, RTL5, ZNF358, ZMIZ1, SBF2, JAKMIP3,
CAMK4, BTBD16, PTPRE, ST3GAL5, MIR19A, SNAI1, DIPK1A, PXN, PRSS2, HSPB2, NBDY, DISP1, IFNA17, LRRC38, HLA-DQA2, NLGN4Y, GBP3, SLA2, IFNA13, HGF, APBB2, CD52, LILRA2, TNFSF12, KL,
SIRT5, PACSIN1, PGAP1, GRIK5, PPP1R12B, KLF7, NR6A1, KCNK16, CR1L, ABCA2, AVP, LAMB2, EAF2, TRPS1, EML6, ELMOD3, ITPR1, CD48, DEPTOR, VAV1, CFHR1, SYNJ2BP, PODXL2, RTN4R, MME,
DTX3, TNR, CARMIL2, PSG1, HLA-DRA, FAM184A, ELOVL4, NBEA, ZXDB, VASH2, LAT2, CYFIP1, ERG, P3H4, IRF1, ETV6, ITGA11, SASH3, RASA4B, PRSS3P2, ALDH2, SLA, TMIE, PPP2R3B, GPR183,
MPPED2, NPRL2, ZNF22, PLCL2, PCDH11X, HAL, CBLN3, ERMP1, TRIM14, MNDA, SLC22A4, MVP, SPI1, ADAMTSL1, HDAC9, KCNQ5, GNG11, CT45A10, CD300LF, SLC18A2, CDH2, ADCY6, NEK6, SERPINB2, IL23R,
PAWR, CMTM4, RALGPS1, AIF1L, GLB1L2, KLF12, KDM4D, SSPN, SELENOM, ZBTB46, CHD5, STAB1, SPDYA, CCL25, KHDC1L, AMY1C, WFDC5, FAM219A, ANKRD6, HEMK1, IL18R1, PRR14L, PRKACB, CYP4A22, ADAM28,
NLGN1, POLM, ELOVL7, ALDH7A1, GH2, ARID5B, BIN1, RIF1, IGFBP7, SEC31B, FOXA3, ZNF579, MYO15B, IL11RA, MAGEA1, CDK20, ACOT11, TSGA10IP, TRGC2, CCN3, MAGI2, ST8SIA4, CYP2C19, MINAR1, SLC35G2,
RNFT2, LAIR1, SCN3A, EPHA1, CCL3L1, SMIM10, TYROBP, DOCK10, RBPMS, MAN1C1, VPS72, CFH, CRHBP, SCHIP1, SEMA4A, LIFR, ME3, POU5F2, CES3, MIR19B1, PRG4, SP7, GH1, PIK3CD, MAGEB2,
HOXA9, RAB15, ACSBG2, RIN2, LILRA3, ATP8B4, CTSS, IGLC7, MMP16, TRNP1, CBR3, KHDC1, DYNLT5, TTYH2, ADM, UNC5B, TSHR, ACP6, AFAP1L1, GSTM5, ABCG1, ZNF722, ANXA6, CASD1, TRMT9B,
TMEM62, HSF5, LTBP3, UPP1, ZNF346, ST3GAL4, LDHAL6B, SVOPL, PARD3, MOXD1, ZNF532, PKD2L2, HELZ2, PCDH9, TC2N, CD302, DPPA3, RNASE2, PTGER4, PRDM15, PTK7, SH2D1A, HHAT, PTGIR, CCL2,
IFITM2, SLC2A5, CELF2, S100B, ARHGEF3, MYO5C, CFAP410, ZFP3, PYHIN1, PLXDC2, SPATA6, CACNB3, IRAG2, EPB41L3, BEND5, SERPING1, RTKN, TMOD4, MDFIC, MTHFD2L, GALNT14, CNTNAP2, UBA1, CIITA, NPDC1,
ZNF827, INSL3, TMEM200A, HEY2, PLAC8, ZBED3, HLA-DOB, MAGEB4, SEPTIN1, LYNX1-SLURP2, GIMAP7, GADD45B, AIF1, SLC22A17, MIR17, MPL, CCK, IFNA8, FUT7, ARL14, MPO, VEGFC, HLA-DRB5, BEX1, MMP7,
ZNF280B, CPNE2, DACT1, CD244, TRO, ZNF852, BDKRB1, ZNF287, RFX6, MIR18A, ARSA, RNF39, SMIM10L2B, DOCK1, IFNA10, SORL1, GPRC6A, HSPB9, SMIM10L2A, AMY2A, IL12RB2, NOG, ADCY9, COXFA4L2, SPINK2,
TPST1, PRSS3, GNG4, TMEM102, NXNL2, CROCC, LAG3, TCEAL7, KCNV2, ANGPTL7, ARHGAP22, SULT1C3, ALCAM, TDRD1, ARHGEF40, MOCS1, CT45A5, PRODH, COL16A1, MKX, DBN1, SIPA1L2, GDPD3, IGLL1, RHBDF2,
CSRP2, TIMP2, SUGCT, PILRB, RAPGEF3, ATP10D, CDHR5, TMEM91, SLC17A1, LDB3, IGF2BP3, TLR9, MAGEA12, HFM1, EML5, GALNT12, HTRA3, HCST, PRKCZ, TRIM55, GPM6B, PAQR6, DZANK1, CCDC136, INPP4B,
DCAF12L2, TMEM163, CEL, CXCR4, RGS19, ENPP6, SLFN5, CCDC102A, RASA4, ATOH7, FLT3, EMP1, OPALIN, CHRND, POGK, LMTK1, RARB, GRAPL, ANK3, GPAT2, LY75, SPNS2, POMC, RAB32, LPCAT2,
RXFP1, RASGRP3, LPAR1, DIPK1B, CD300A, RCSD1, TRBC1, CRISPLD1, CBFB, TMEM220, ATXN1, CYP4F22, PEX3, PCDH20, CYYR1, TNFRSF4, ARHGAP28, ACOX2, GATM, PLS3, FHL1, HOXA10, SAMD15, NLRC5, KIAA1755,
KDM4F, MIR92A1, RABAC1, CCN6, HTR4, IFNA4, GFI1, CITED4, CYFIP2, JAML, MAPKBP1, MLLT11, TIFA, SLITRK5, ERO1B, ATP2C2, ZNF462, IRF8, TLNRD1, RAB33A, SPATA6L, TBX6, AKAP7, CT45A1, CDH26,
RBMS2, DPPA4, DOK4, CA12, HLA-DOA, IGKC, ARMC2, KLHL13, CSF2RA, CRABP1, DIRAS1, CHST13, PCOLCE2, IDS, TMEM154, HSFY1, KLF5, NAALADL1, HBEGF, KLHL3, CUTALP, LAPTM4B, PAX3, CPLANE1, PLA2G4A,
PTP4A3, OCLN, CD109, ADAMTSL4, IFI44, ODAD2, FKBP10, BIRC3, ZBBX, PGM5, RABEP2, ANPEP, PRR15, SATB2, GPC5, STX19, LTB, ADCK2, FRMD4B, GPR35, CASKIN2, LRATD2, RSPH1, GZMA, RAB34,
ABHD6, CT45A2, TMEM273, IMPA2, KBTBD11, MGLL, CALCRL, SPACA3, HSD17B14, CERS4, KLHDC7B, DDC, PNMA8A, PNMA3, MAGEE1, RAD9B, ACKR3, BANK1, COL6A2, PIK3C2B, VSTM2A, GSDME, SPATA13, GALNT3, SLC39A8,
SGMS2, AMY1A, OMD, MMP2, PHLDB2, MS4A7, GLIPR1, PYROXD2, ARHGEF17, RRAGD, RAPGEF4, BDH2, IQCJ-SCHIP1, MEIS1, C2CD2, DPYD, IL36RN, VNN1, LIMCH1, PDK2, FAM181B, TSPEAR, BAALC, GIPC3, TIE1,
ODAD3, STC2, DLX3, CBY1, SNTB1, P2RY10, CHRNA7, PODXL, GRB14, TMEM63C, OR1A1, QTGAL, AQP6, SDR9C7, HIP1, FXYD6P3, CALN1, ATP2A3, SCEL, RNASE3, RNASE6, KCNJ8, ZNF296, CYP26B1, OXT,
SH3YL1, TRBC2, MDK, CPXM1, CTTNBP2NL, CERCAM, RCAN3, BRINP3, ICOSLG, IGLL5, F2RL1, SYBU, CTAGE4, MYO1F, FOXR2, ADGRB3, SULT1C4, SEMA3B, BATF, PSG7, POU4F2, MAGEA2B, TRAF3IP3, DSE, C8orf44-SGK3,
NPHS2, RGS18, MERTK, SERPINB8, LPXN, AHRR, CSHL1, CWH43, FCER1A, SPINT1, SYNE1, CTAGE9, RASGRP2, PEG3, TRIM2, OR1A2, CD247, ETS1, CNKSR2, GBP2, TPBG, CYP4A11, PRND, SH3BP4, DIP2A,
IFITM1, FCER2, COMT, CDH7, ROPN1, HMGB4, LAMA3, MATK, ZFP37, MAP7D2, HOXC9, SNX21, ADGRE1, TPD52L1, SERPINB6, SQOR, AGPAT2, TAP1, SLC16A14, UMODL1, SLC27A1, CYSLTR1, CACNA1C, PSG9, ABLIM1,
TMSB15A, ZNF486, CERK, KCNG1, NLRP12, CTAGE6, CLU, SUCNR1, GRAMD1C, ZPBP, CCN4, PPP1R16B, AADAT, HOXA2, RNF150, CLSTN3, LRRN1, SOX15, ADGRG6, SCARF1, SLC1A6, HLA-DQB1, ACY3, NUDT10, MSRB3,
TPM4, ITPKA, IFNA2, KIF27, NLGN4X, CH25H, PECAM1, KRT4, MRPL20, CT45A6, SPNS3, MAGEA4, ARHGEF10, PSG3, NLRP3, IL16, SGK3, FNBP1, NETO2, TMEM156, TBXAS1, MAPK12, GSTA5, HSFY2, OLFM4,
DMD, SLC16A2, IRF5, TAMALIN, CSH2, ARMCX1, OBSCN, SETBP1, ZNF735, SEPTIN9, LHX2, DNAJB7, LSP1, B4GALT6, PCSK5, PLEK, LRATD1, MAGEA11, P2RY2, GSTA2, MICU3, PTPN13, CXCL11, SGPL1, CD33,
VAV3, SYT1, PCED1A, PLD4, MAP2, ACVR1B, SMYD3, HLA-DMA, CT45A8, CRYGD, PTPRF, CCSER2, TGOLN2, C5, TMEM92, CCT8L1P, TSPOAP1, CLDN10, ZNF334, DUOX2, GIMAP8, HESX1, ZDHHC15, LOXL1, CCL18,
PHKA1, ZDHHC1, MZB1, SDS, TAS2R40, ZXDA, ARAP2, LY6K, SOX5, VCAN, SEC24D, MIR17HG, IGSF10, OTULINL, NAV1, PADI4, CCT8L2, JCAD, GIMAP6, EHD3, SCN1B, ADGRL1, IGFBP2, RAVER2, ABCA13,
BMP6, DMXL2, BACE1, LILRA6, ARMCX2, CD5L, IL17D, VHL, FCGR1A, MYO5A, PAQR8, SEMA4D, PXYLP1, ARHGAP45, SIGLEC6, PRKAG2, PDE4B, CALHM6, FAM169A, CHRM3, PDZRN4, RETREG1, IL12A, CEBPA, LYNX1,
KIF21B, RPL3L, CCBE1, DPF3, LAYN, HLF, IFNA14, SATB1, ZFP28, FCMR, RAB26, PRSS23, ADARB2, IPCEF1, CLIP4, MIR20A, RAC3, EVI2A, KCNT2, GSX2, WIPF1, NTRK3, ADRA2A, CNTN5, ITGA9,
CD72, EXOSC1, MEGF8, JAK3, SLC47A1, MCTP1, CTF1, OAS1, GPSM1, DDAH1, FN1, GPC1, GPR84, PPM1F, SIPA1L3, ASGR1, SOX4, ZBTB8A, HOPX, CLEC2D, PLEKHG2, MAGEA2, CTAGE1, SPATS2L, MGAT4A,
LAIR2, PRSS36, CTAGE15, EDN2, SPTAN1, GVINP1, GPR26, TMEM25, SBK1, PRSS1, CD200, FRY, ASB2, ITPRID1, CDK14, BLNK, MNMIP1, GSTA3, C2, ANXA3, GPT2, FGF23, MALL, SIDT1, DUSP4,
IFNA7, SV2A, SLC1A3, ACYP2, KLHDC9, MAGEA9, ABHD3, HENMT1, TRIM50, CTAGE8, ONECUT1, CYP1A1, BCL2A1, AGPAT4, GPX2, SH2D3C, PRKD3, MUC19, FAM135A, SLC11A1, PLCB2, PRKD1, ERAP1, SLC35F2, ECRG4,
FES, MX1, CDCP1, RAB42, PAG1, HOXA13, MSRA, MCOLN2, SLC27A6, CSF3R, SMAD3, ANTXR2, NKTR, ABCB1, MMRN1, CXCL10, TMEM108, TSPYL5, PALD1, FSD1, DPYSL3, IFNA6, NEGR1, SMIM3, TNFAIP2,
RNASE11, SV2B, CD34, RANBP2, OLFML2A, MYO1E, LDHAL6A, ADRA2C, RHOU, AUTS2, PDE4DIP, CDR2L, SLC28A1, MFAP2, ZSWIM5, GPAT3, CYP2J2, FAM151A, EFCAB6, KCNA2, KLK13, VWDE, SPHKAP, PLCG2, TFEC,
TBXT, ITGB2, CD96, CLEC12A, MORN5, RAB9B, EDARADD, KCNA3, TNFSF8, OAS2, ATP8A1, BEX2, BCL2, ABCA3, ZNF679, CEP85L, TFAP2E, IAPP, MAP4K1, GPRASP1, CHM, NKAIN2, PLEKHO1, MAGEB1, CLEC7A,
RIPOR2, ANKRD40CL, ARMH1, AKTIP, COX7A1, GNB5, SIMC1, SLC8A3, COL24A1, PARVG, HDHD5, RASGRP1, BST2, PYCARD, CCDC180, AFF3, TERT, TASL, TMEM268, EFCC1, NT5E, PSG4, NSUN7, ENAH, FBXW8,
PBX1, GPX7, FAM43A, DOCK4, OAF, ZBTB20, ZMAT1, TM4SF1, FGFR1, ARPP21, AGRP, M1AP, HTR1F, CFHR2, CASP1, SIGLEC5, HAVCR2, RAP1GAP2, NAP1L3, ROBO4, CYGB, PLOD2, GBP5, MDH1B, PWWP2B,
GSTP1, HOXA3, GPR132, CCDC3, LILRB1, DOCK2, RASSF2, HMGA2, PRR5L, RGS3, TMTC2, CDKN1C, IFITM3, IL36G, DNTT, APOL6, SMPDL3A, OCM2, MYLK4, LRRC1, JCHAIN, PSG8, CCL3L3, OAS3, PGGHG,
RGL3, BTC, UPK2, PHGDH, RNF125, PTGER2, PSMB8, TSPAN2, SLC25A24, SKAP1, MIA2, PTPRCAP, LRCH2, VIP, SYNE2, DOCK5, SPTBN4, CYP2C18, PLEKHF1, CACHD1, AHR, PRAM1, CEACAM1, KLHDC1, CCL27,
SH3PXD2B, CEACAM5, FHL5, MECOM, NUDT11, DENND1C, SLC16A5, TYRO3, ST3GAL3, KLHL10, ZNF354C, ALDH1A1, SLITRK4, ATL1, ITGAL, ANKFN1, CACNB2, TRGC1, SLC47A2, AMY2B, EHMT2, RASSF8, NR1I2, NCALD, PDE4D,
TTLL1, SLC22A5, ARHGAP9, CD79A, ATP8A2, ASS1, GBP1, EVI2B, TRIM47, TNFRSF8, OFCC1, HOOK2, GPC2, BEST1, TRIM54, RTN4RL1, FXYD6, NME8, MBD3L1, TBC1D2B, MN1, SMAGP, SLC31A2, EMCN, MAGEA6,
PSD3, CEACAM6, INTS14, MYO3B, MYO18A, SLC2A6, TGFB1, CBL, KIF7, IGHM, FBXL2, SMAD7, NPTX2, SF1, CT45A7, ZNF506, MYRFL, RHOBTB1, LYSMD1, AMY1B, PRELID3A, PTPRM, ERP27, RAI14, DENND5A,
TRPC3, RNF213, PLEKHA1, LY75-CD302, KHDRBS3, PRDM16, C1QTNF3, AKNA, ARHGAP30, ADA, CD9, DNMT3A, SYT9, ARPIN, PADI3, DNAH17, OR2L13, PGM1, STAC, VSIG10, CXCL12, PKP2, PDE6G, MYH11, OLFML3,
BATF3, FAM171B, RBBP9, EREG, TRIM9, CT45A9, VSX1, S100Z, IFNA16, NPR3, ECHDC3, EXOSC7, SERPINB1, ASAP2, DCAF12L1, TNFSF12-TNFSF13, CD93, NKG7, VPS53, ICAM1, ZNF467, GARNL3, NCR3, PPP4R4, CYP4V2,
SELL, KCNQ1, RTP4, CEACAM7, KCNJ12, KLRG1, DSC1, MAGEA10, TNFSF10, RBP4, TMEM204, MAMDC2, RECK, OBSL1, ALDH1L2, F9, ZNF235, SCML4, DCT, LPAR6, APPL1, GRAP, LCTL, LILRA1, HLA-DQA1,
ANGPT1, SYTL1, VIM, SH3TC1, SPINK7, TMEM121, IFI44L, DLGAP2, PDLIM2, ZG16B, CNNM4, DDX60, SPARC, CLEC3B, MYOZ3, TBC1D9, IFNA21, ISLR2, GATA3, CALHM2, MYL9, LRRK1, WNT10A, NAP1L2, CYP2S1,
TLR4, AP1S2, MYCN, ST6GAL2, GAMT, P2RY14, FOLH1B, LPAR2, TPM2, DUSP3, ST6GALNAC3, TNFSF4, AGBL3, NAGS, HLA-DQB2, VWF, ATP10A, CDHR1, DAB2, NEURL2, SLC2A9, DHRS9, CNMD, FMR1NB, F2RL3,
GPR88, MAPK11, MAP3K12, THY1, GSTA1, LILRB5, CD22, TBR1, PLCB4, SLC7A3, CDCA7, CD74, CYP2U1, CLEC5A, LOX, GUCY1A1, KLHL29, NCK2, KDM8, RIC3, LALBA, ICOS, FILIP1, RUSC2, RTKN2,
SIGLEC14, CCDC42, NRIP1, SCAPER, ANKRD44, PCDH11Y, MYH2, CR1, DPT, GGTA1, TRAM1L1, TNFSF13B, ARRDC3, ITGA6, ZNF333, MYH3, TTC21B, KRT40, PSD2, CEP126, PTPN20, CORO1A, STMN3, DST, TLCD5,
NCF2, SAMD3, ZNF136, ANKRD35, ROBO3, LGALS3BP, TCF7L2, PSMB9, STOX1, CCL3, CTSW, PMEPA1, PCNX2, PM20D2, UCHL1, ZSWIM9, NFIB, IFNA5, MBTD1, AOAH, HCK, PRKG2, FSTL1, KLHL5, COL5A1,
CAMTA1, MMP21, IL3RA

Gene list: Genes Down-Regulated During Hematopoietic Differentiation PMID19128795
Study: PMID:19128795
